Organism: Homo sapiens
Source: Enrichr library LINCS L1000 Chem Pert
Set type: genes differentially expressed after treatment with a drug or compound
Resource: https://clue.io/

Up-regulated or higher (22):
CHD3, ADRA1A, GNAI3, CD86, CASC3, ELK4, DIMT1, ABCA4, BBS4, PRPF4, USP14, RASGRF1, LST1, AMDHD2, DSP, COPZ2, PAPPA2, EBAG9, CASKIN2, DNASE1L1, ASXL2, AURKA

Down-regulated or lower (23):
- HUS1 (HUS1 checkpoint clamp component)
- PDIA6 (protein disulfide isomerase family A member 6)
- ZRSR2 (zinc finger CCCH-type, RNA binding motif and serine/arginine rich 2)
- POLR1HASP (POLR1H antisense, pseudogene)
- RTN3 (reticulon 3)
- DMP1 (dentin matrix acidic phosphoprotein 1)
- ZYX (zyxin)
- VIPAS39 (VPS33B interacting protein, apical-basolateral polarity regulator, spe-39 homolog)
- ZSCAN12 (zinc finger and SCAN domain containing 12)
- REEP4 (receptor accessory protein 4)
- DDX19A (DEAD-box helicase 19A)
- NPEPL1 (aminopeptidase like 1)
- ZNF783 (zinc finger protein 783)
- RREB1 (ras responsive element binding protein 1)
- BAX (BCL2 associated X, apoptosis regulator)
- ZZEF1 (zinc finger ZZ-type and EF-hand domain containing 1)
- ZPBP (zona pellucida binding protein)
- GYS1 (glycogen synthase 1)
- ZNHIT2 (zinc finger HIT-type containing 2)
- GOLGB1 (golgin B1)
- IGFBP2 (insulin like growth factor binding protein 2)
- ZSCAN16 (zinc finger and SCAN domain containing 16)
- ZNF839 (zinc finger protein 839)

Gene list: CPC012 MCF7 6H-BRD-K63954456-10.0
